Organism: Homo sapiens
Source: CM4AI KOLF21J CRISPRi Gene Perturbation Atlas, Harmonizome

Up-regulated genes (324):
ABCB5, ABCF3, ABCG2, ABHD11, ACBD6, ACCS, ACHE, ACRBP, ACSBG2, ACVR1C, ADAM28, ADGRA2, ADGRD2, ADGRL2, ADORA2A, ADRB2, AGT, AHRR, AIRIM, ANGPT4, ANXA9, AOC3, APOBEC2, ARHGAP40, ARHGEF38,
ARMC3, ASCL2, ASMT, ATP13A4, ATP2A1, BBS12, BCL2L10, BDKRB2, BEGAIN, BIN2, BNIPL, BTF3, C10orf105, C10orf95, C16orf54, C1QL1, C2orf80, CA9, CAAP1, CAPN3, CARS2, CATSPERB, CBX7, CCDC102B, CCNI2,
CCNP, CCR10, CD36, CDCA2, CDHR2, CDK20, CELF4, CFAP144, CFAP44, CFD, CLDN18, CNR1, CNTN2, COL7A1, COQ2, CORO1A, CORO6, CPA5, CPLX1, CSH2, CSKMT, CST6, CTNNA2, CYP27B1, CYP2D6,
DACT1, DAGLA, DBF4B, DCDC1, DCLK2, DCLK3, DHRS2, DNAJC13, DPYSL4, DQX1, DUSP1, DYNC2I1, DYNLT5, EDDM13, ELF4, ELFN2, ELMOD3, EQTN, ERVFRD-1, ETV2, ETV7, EXOC3L2, FADS6, FAM133A, FAM167B,
FAM186B, FAM3B, FAT2, FLOT2, FMO2, FOXL2, FXYD3, GABBR2, GARIN5A, GART, GATA3, GCNT7, GLIPR1L2, GPC3, GPRASP1, GRIP2, GRM1, GSC, GTF2IRD1, H2BC18, H4C11, HCRTR1, HESX1, HEY1, HGF,
HIGD2A, HLA-DRA, HLA-F, HPCA, HPD, HSD11B1, HSD17B1, HSPA12B, HTR2B, IBTK, IGSF6, IL20RB, IL32, IL33, ILDR1, INHBB, IQCE, IQCJ, IQCN, IQSEC3, ITGA4, JAG2, KCNH4, KDF1, KIAA2012,
KIF25, KIF2C, KLC3, KLK10, KLK13, LAMP3, LBH, LBHD1, LCA5L, LCP2, LDHAL6A, LGALS14, LHFPL2, LIMS2, LMO1, LOC124909439, LRRC8C, LRRN4, LSG1, LYSMD2, MAMSTR, MAP4K3, MAPK12, MASP1, MAT1A,
MEF2D, MISP3, MMP11, MMP26, MOB3C, MVK, MYH11, MYOC, MYOCD, MYZAP, NAALADL2, NAPSA, NAV3, NINJ2, NOTCH2NLA, NPNT, NPTXR, NR1I2, NUMB, NUTM2G, NXNL1, OLFML1, OLIG1, OR1C1, OR52A5,
OR6A2, P2RY11, PAG1, PCDHGA10, PCDHGB7, PDCD1, PGBD4, PHGR1, PKD1L1, PLA2G2C, PLEKHD1, PM20D1, PON1, PON3, PRCD, PRDM6, PSD4, PTMA, PTPRO, RAB33A, RAB3A, RASA3, RELN, RGPD2, RGPD6,
RHOH, RNF222, ROBO1, RP1, S1PR2, SAXO2, SCAND3, SCRN1, SCUBE2, SERPINB9, SEZ6L, SFRP4, SGCD, SGCG, SH2D5, SHISAL1, SLC16A6, SLC17A3, SLC17A6, SLC25A12, SLC30A3, SLC37A3, SLC38A10, SLC4A3, SLC5A2,
SLC66A1, SLC7A9, SLC9A9, SMIM18, SNAI2, SNU13, SOD3, SPAG1, SPEN, SPINK6, SPINK9, SPMIP8, SPX, STAP1, STAT5A, SYCE3, SYNGR3, SYNPO2L, TDRD1, TDRKH, TEAD4, TEX11, TGDS, TGFBR3L, TIGD6,
TMEM106A, TMEM132D, TMEM171, TMEM176B, TMEM231, TMEM25, TNC, TNFRSF11A, TOE1, TPP1, TRHR, TRIM34, TRIM45, TRIM69, TRMT61A, TRPC6, TSPAN13, TTC36, TTC39A, TUBA8, UBQLNL, UCMA, USP2, USP4, VAV1,
VDR, VWC2L, WIF1, WNT3, XK, XKR7, XRCC5, XRN1, ZBTB12, ZBTB35, ZC3H12D, ZIC4, ZNF233, ZNF324, ZNF433, ZNF543, ZNF546, ZNF599, ZNF816, ZNF823, ZNG1F, ZSCAN26, ZSWIM1, ZZZ3

Silenced gene: GPKOW
